Gene set: Bacitracin
Species: Homo sapiens
Database: Enrichr library LINCS L1000 Chem Pert Consensus Sigs
Set type: genes differentially expressed after treatment with a drug or compound
Resource: https://maayanlab.cloud/sigcom-lincs/#/Download

Up-regulated or higher (244):
SVIL, EMP3, C3, EPHX1, FABP1, CTSS, CP, NSG1, SERPINA1, CSGALNACT1, DHFR, SORD, AQP3, AHNAK2, NMB, INSR, E2F2, GPX2, TCTN2, ORM1, DEFB1, IGLL1, PCCB, RNF167, ZW10,
S100A12, SEMA3F, PLAAT4, STEAP3, MZB1, COCH, FERMT1, CCN2, TF, DHRS2, CDC42SE1, OPHN1, CYP4B1, CYC1, PRIM1, RRAD, S100P, ID3, LCN2, PLN, ALDH3A1, PTGER2, BHMT2, RCAN2, UBQLN2,
PALMD, DPAGT1, RELN, CASP10, YWHAB, NINJ1, CAV1, NELL2, KLK5, GABRE, TM4SF1, LAPTM4B, MGP, TRIM16, ASS1, ALDH4A1, GCLM, C7, ISOC1, SUSD4, PRKCA, NOTCH3, SAA4, FGB, ALOX5,
GPX3, PTP4A3, HEATR1, PKIA, LY6D, EEF1D, LMNB1, CNIH4, LPAR6, DUOX2, APOA2, ZBTB18, CDC42, CYTL1, DDX3Y, PSCA, NVL, TECR, CA12, GIMAP6, KLK7, JCHAIN, FRZB, LRRC8B, LTF,
LRRFIP1, CHPT1, NR2F1, CAV2, ADD3, SLPI, G0S2, SLC27A6, ABCD3, NPTX2, TAP2, COQ8A, S100A8, DEPP1, MRPL19, PLBD1, THSD7A, ZBED2, RGS5, C1QBP, S100A9, FABP5, EIF1AY, MEIS2, GPRC5A,
NRIP3, KLK6, PRTN3, PIR, ZC4H2, SERINC5, BOP1, AKR1B10, TNFSF10, CEACAM7, BPI, MCAM, TGM1, FRMD4B, KLK13, WWC1, CRK, CPM, AZU1, HACD1, CRABP1, HLA-DQA1, ID4, GMFG, HPSE,
CRTAC1, DEGS1, CLGN, HIRA, NUCKS1, ARG2, PPP2R5E, CRCT1, P3H2, PPL, ST6GAL1, INAVA, TXN, KRT13, RCBTB2, CLU, YWHAE, PITX1, DHCR24, CES2, FAM171A1, ELANE, CCL20, ITM2A, ARHGDIB,
CRNN, KLF2, OLFM4, PI3, SERPINB1, KDM5D, ATP1A2, MPZ, TBXA2R, KLK10, RHCG, KRT15, DNTT, ICAM2, MDFIC, FGG, DUOX1, UCP2, ATAD2, SCRIB, FGA, TRIM29, CYP4F3, SPOCK2, CHRDL1,
APOM, CCL4, MAL, DBI, FOLR1, SERPINB9, SORBS1, HNRNPA0, SPRR3, TGM3, PBX3, CFI, CD93, HGF, TKT, TSPAN7, PUF60, TOR1AIP1, PPP1R1A, CAST, ZNF185, RPS4Y1, RPA3, RBM34, FCN1,
VTCN1, CFD, NQO1, CXADR, TGFBR3, NID2, S100A7, BHLHE41, KLK8, MAOB, GIMAP4, CRISP3, CEACAM1, PCOLCE2, DHRS3, EPB41L2, AEBP1, RNF144A, PLAC8

Down-regulated or lower (240):
NUPR1, TIMP3, RASGRP3, KLF4, CST3, YME1L1, SCGB2A2, NR3C1, GALNT7, OXTR, GREM1, PDCD10, FKBP1B, IRS1, SPINK2, BASP1, SEL1L3, MT1E, MARCKS, NNMT, SOCS1, TNC, EPCAM, STK39, LPXN,
CBFA2T3, GHR, SMARCA2, TMEM176A, ADAM28, IFI6, CXCL14, SLC44A4, LOXL2, PLA2G7, TIMP1, KCNE4, SPON2, CHN2, SOX11, SPATS2L, MTCL1, AGR2, PLPPR4, KIF16B, MT1G, GNG11, CACNA1D, MT1HL1, RNASE1,
SPIB, ABCA5, POSTN, PAX5, CCL18, TIMP2, DDIT4, DDIT3, CCR7, MT2A, STK17A, NLRP2, SCARB2, AQP4, ALCAM, RAMP1, ENTPD4, WIPI1, PCP4, IFIH1, AMIGO2, GALNT6, FAP, ZNF652, SLC46A3,
DNAJC12, CDC25B, MYH3, CHPF, MS4A1, BCL2A1, ISG15, C1QTNF3, TMEM176B, CXCR5, SFTPA2, SS18L1, SULF1, SPOCK1, IDO1, IL21R, IFI27, CPB1, CYB5R2, UVRAG, COG7, CREB3L1, PTPRN2, ARHGAP12, DKK1,
APOD, BAD, ANXA5, COL9A3, OAT, COMP, RGS13, TSPAN13, GLUL, MT1F, SNX11, NADK, PRSS8, GPNMB, IFIT1, SIRT3, SPRED2, SEC14L1, DKK3, LGALS1, GULP1, ADAM9, FADS3, MMP19, DIPK1A,
SHTN1, ATP8A1, SLC2A10, THBS2, SCRG1, CCL19, GOLGA8A, GALNT10, MAP7, NFE2L1, EMX2, CD36, AREG, GRAMD2B, FUCA1, CPE, ISG20, ST14, TFF3, CHRNA1, FXYD3, QPCT, RASSF2, TRPM4, DLK1,
SH3BP4, GAS1, FAM3C, ABL1, MYO6, AOC1, RALGPS1, SCG5, JMJD6, FBN2, ALDH1A1, ACLY, HMG20B, GM2A, ASCL1, PRELID3B, ANPEP, REV3L, ADAM12, SYNGR3, MAP3K7CL, GALNT3, UGT2B17, PCSK1N, LPAR1,
PHYH, PLXNA1, NCALD, PTPRD, POLI, SGK1, ANKRD10, LIMA1, TXNDC9, TESK1, GPR37, PMP22, MYL6B, GNAS, PAWR, MEIS1, TNFRSF11B, MICAL2, PXDC1, MYO1D, JAM2, TOX3, VOPP1, ANKRD12, IRX5,
HSPA6, IFNGR2, NPRL2, NEDD9, MGLL, CDH11, PLXNC1, WHRN, TPBG, TLE4, FEZ1, HPGD, ADAMDEC1, KLF10, DUSP10, SLC1A2, HLA-DOB, CYB561, CD72, TMEM131, SERPINF1, ATG3, THBS1, CXCL13, COL5A1,
COTL1, PAN2, SYTL2, MFAP5, GNA14, TCIM, ATG101, REL, EGR2, PEG10, IER5, SEMA3C, PSG5, GLT8D1, PDGFC
